Organism: Homo sapiens
Source: CM4AI KOLF21J CRISPRi Gene Perturbation Atlas, Harmonizome

Up-regulated genes (227):
ADAD2, TIGIT, TRIM73, TGS1, EPM2AIP1, CNTFR, GOLGA3, IGFL3, ELAVL2, ELOA2, GALNT15, TMIE, MFAP4, PRSS41, ZBBX, RGPD2, RAD51AP1, TMEM184A, CYP3A4, FYB1, DEFB134, PIGZ, SPATA31F3, DES, FKBP3,
CCDC70, PCDHGA12, CYP2D6, CPA2, DISP2, OR8D4, SLC28A2, P2RX1, APOH, FATE1, UMOD, IL5RA, RIBC2, LMOD3, QTRT1, BHLHA9, PCDHGC3, NRROS, PTGDR, NTN5, BMP3, SI, OLFML1, SPAG8, GJD3,
TCN1, OR10A2, FLT3LG, MAP3K11, CD300A, CD52, MS4A18, PIWIL3, TFEC, CD8B, LYL1, MCHR1, TSPAN1, ARL14EPL, ENPP6, PGBDF, NEDD4L, NPIPB12, S100B, NXPH3, YWHAG, C22orf42, RNF17, DRC1, SDSL,
FABP4, JCHAIN, DSG3, CDHR5, PRRT4, MFAP3, NCR3, OR2I1, MSX1, KCNE2, TMPRSS11A, HSPB9, MFAP5, GJA5, ASB11, MALT1, PVRIG, CD164L2, OR56B4, ZNF418, RP1, SLC39A1, RFPL1, GPBP1L1, VTN,
DRC7, SLC25A45, TRPV3, EXTL1, PLGLB2, PTGER2, RIMBP2, PDE4C, GALR3, INCA1, EMP1, CD6, PENK, NPL, ZCRB1, HMGCLL1, NPSR1, TUBA4B, CLDN2, PRSS53, ITIH6, OR11H4, SLC26A1, PRR19, C5orf52,
ATP13A5, ELFN1, MRNIP, SLIT3, ZXDB, HMOX1, CHRND, GPR75, STARD6, TEX29, ASCL1, MAGEC2, OVGP1, RPS27L, MEIKIN, ACSM1, KCNJ10, ADH1A, OTOF, ENTPD2, CD53, VPREB3, MPP4, CCDC17, TEKTL1,
SMARCA1, EHF, POU4F1, PDZD9, AOC1, BFSP2, GBP3, ROBO4, MMP3, UNC93A, KCNC2, DEPP1, S1PR5, PABPC1L2B, SYNJ2BP, XCR1, SLITRK6, FAM86B2, INSRR, TMEM176A, ZSWIM5, CDKN2C, AGAP2, DMP1, NEU4,
TRIM52, TAS2R1, MYPN, CHST5, FADS2, ROPN1L, PPP1R3A, LOC122526780, ZMYM3, PSAPL1, MS4A6E, SHD, MAK16, ALDH8A1, KLK3, MAGED4, SMIM5, CHRFAM7A, GPR68, GALNTL5, WFDC9, ELAVL4, HUS1B, PPBP, SPATA4,
WNT7A, MIP, CTSH, MOS, RTL9, ALG10B, ENTPD8, GUCY2D, OSGEPL1, FAM209A, FNDC9, CCR9, COX7B2, NPY2R, VGLL2, SLAMF1, CFAP119, CSTF2T, CD33, PIH1D1, SNURF, ADAM29, MEIS2, MAB21L3, CEL,
PSMB2, PAX7

Silenced gene: OGDHL
